Organism: Homo sapiens
Source: Enrichr library LINCS L1000 Chem Pert
Set type: genes differentially expressed after treatment with a drug or compound
Resource: https://clue.io/

Up-regulated or higher (101):
AK2, AKAP13, ALPK1, ANAPC5, ANKRD26, APOBEC3A, APOBEC3B, ARL4D, ASMTL, ATP6V0A1, BAX, BBIP1, BTBD7, C2CD5, CA14, CCND3, CD4, CDH3, CEP76, COMMD8, CPA2, CYLD, CYP1A2, CYP2E1, DAPK1,
DNMT1, DUSP26, DYNLT3, EFNB2, EMILIN1, EPS8, ESM1, ESYT1, ETAA1, FAM234B, FERMT2, FOXC2, FSD1, FTCD, GAL, H2BC8, HECW1, HNRNPH2, HOXD10, HTR2C, HTR3A, HUS1, IFT122, IL16, IL17RC,
INPP1, ITCH, ITGA4, JMJD7, KAZALD1, KCNJ12, KDM4A, KIF18B, KLF9, KLHL20, KPNB1, KRT31, KRT5, LIN7A, LOX, LPAL2, MRM2, MTCL1, MYLK, NCK1, NR0B1, NR0B2, NRXN2, NSUN5, OGT,
OR10J1, OSM, PGAM1, PLCE1, PMP22, PPP6R1, PRPF18, PRSS23, PYCR3, PYY, RFC5, RTN3, SFRP1, SPATA6, TACC2, TAPBPL, TASOR, TGFB3, TMEM132A, TNFAIP8, UCP3, ZNF451, ZNF646, ZWINT, ZXDB,
ZXDC

Down-regulated or lower (119):
- CYB5R4 (cytochrome b5 reductase 4)
- BTN3A3 (butyrophilin subfamily 3 member A3)
- CACNB1 (calcium voltage-gated channel auxiliary subunit beta 1)
- FPGS (folylpolyglutamate synthase)
- ZNF33B (zinc finger protein 33B)
- WNT6 (Wnt family member 6)
- IFT81 (intraflagellar transport 81)
- ARPP19 (cAMP regulated phosphoprotein 19)
- YWHAE (tyrosine 3-monooxygenase/tryptophan 5-monooxygenase activation protein epsilon)
- ETFB (electron transfer flavoprotein subunit beta)
- ATP2C1 (ATPase secretory pathway Ca2+ transporting 1)
- ABCB9 (ATP binding cassette subfamily B member 9)
- ZNF821 (zinc finger protein 821)
- PLP1 (proteolipid protein 1)
- CDKN1B (cyclin dependent kinase inhibitor 1B)
- ZNF443 (zinc finger protein 443)
- ADPRH (ADP-ribosylarginine hydrolase)
- NPEPL1 (aminopeptidase like 1)
- SERPINB13 (serpin family B member 13)
- PRX (periaxin)
- CPT1A (carnitine palmitoyltransferase 1A)
- AKT2 (AKT serine/threonine kinase 2)
- DDX10 (DEAD-box helicase 10)
- PIK3C3 (phosphatidylinositol 3-kinase catalytic subunit type 3)
- LINC00588 (long independently transcribed non-coding RNA 588)
- CYB5R2 (cytochrome b5 reductase 2)
- HSD17B12 (hydroxysteroid 17-beta dehydrogenase 12)
- CNOT8 (CCR4-NOT transcription complex subunit 8)
- NIPSNAP1 (nipsnap homolog 1)
- ADORA1 (adenosine A1 receptor)
- ALMS1 (ALMS1 centrosome and basal body associated protein)
- COMP (cartilage oligomeric matrix protein)
- SLC38A6 (solute carrier family 38 member 6)
- MAPKAPK5 (MAPK activated protein kinase 5)
- EDA (ectodysplasin A)
- RREB1 (ras responsive element binding protein 1)
- ATP5PB (ATP synthase peripheral stalk-membrane subunit b)
- CYP3A43 (cytochrome P450 family 3 subfamily A member 43)
- KDSR (3-ketodihydrosphingosine reductase)
- FAM222B (family with sequence similarity 222 member B)
- KCNQ1 (potassium voltage-gated channel subfamily Q member 1)
- FBLN1 (fibulin 1)
- PRKAR2A (protein kinase cAMP-dependent type II regulatory subunit alpha)
- BMP7 (bone morphogenetic protein 7)
- EGR1 (early growth response 1)
- ABHD5 (abhydrolase domain containing 5, lysophosphatidic acid acyltransferase)
- PIH1D1 (PIH1 domain containing 1)
- PRKAR1B (protein kinase cAMP-dependent type I regulatory subunit beta)
- CSNK1A1 (casein kinase 1 alpha 1)
- ABCC8 (ATP binding cassette subfamily C member 8)
- LINC00472 (long independently transcribed non-coding RNA 472)
- ANK3 (ankyrin 3)
- CALB2 (calbindin 2)
- CALR (calreticulin)
- AOAH (acyloxyacyl hydrolase)
- COG7 (component of oligomeric golgi complex 7)
- AJAP1 (adherens junctions associated protein 1)
- COL19A1 (collagen type XIX alpha 1 chain)
- ELSPBP1 (epididymal sperm binding protein 1)
- ABCC6 (ATP binding cassette subfamily C member 6)
- ZNF862 (zinc finger protein 862)
- HSPA8 (heat shock protein family A (Hsp70) member 8)
- OTUB1 (OTU deubiquitinase, ubiquitin aldehyde binding 1)
- CNOT3 (CCR4-NOT transcription complex subunit 3)
- NSUN5P1 (NSUN5 pseudogene 1)
- LHX1 (LIM homeobox 1)
- ILK (integrin linked kinase)
- AKR1A1 (aldo-keto reductase family 1 member A1)
- FANCI (FA complementation group I)
- CDK17 (cyclin dependent kinase 17)
- POU5F1P4 (POU class 5 homeobox 1 pseudogene 4)
- RPA1 (replication protein A1)
- DCT (dopachrome tautomerase)
- RAB11FIP2 (RAB11 family interacting protein 2)
- CA12 (carbonic anhydrase 12)
- CD24 (CD24 molecule)
- PLA2G4A (phospholipase A2 group IVA)
- PPP1R13L (protein phosphatase 1 regulatory subunit 13 like)
- COL2A1 (collagen type II alpha 1 chain)
- SRC (SRC proto-oncogene, non-receptor tyrosine kinase)
- CD59 (CD59 molecule (CD59 blood group))
- CTNND1 (catenin delta 1)
- AKR7A3 (aldo-keto reductase family 7 member A3)
- SMNDC1 (survival motor neuron domain containing 1)
- AKIRIN2-AS1
- CXCR3 (C-X-C motif chemokine receptor 3)
- PAFAH1B3 (platelet activating factor acetylhydrolase 1b catalytic subunit 3)
- NQO2 (N-ribosyldihydronicotinamide:quinone dehydrogenase 2)
- ST6GAL1 (ST6 beta-galactoside alpha-2,6-sialyltransferase 1)
- IVNS1ABP (influenza virus NS1A binding protein)
- IER3IP1 (immediate early response 3 interacting protein 1)
- ARL6IP4 (ARF like GTPase 6 interacting protein 4)
- MEAK7 (MTOR associated protein MEAK7)
- CCDC6 (coiled-coil domain containing 6)
- GAR1 (GAR1 ribonucleoprotein)
- SLC35F6 (solute carrier family 35 member F6)
- PPP1R17 (protein phosphatase 1 regulatory subunit 17)
- ARHGAP29 (Rho GTPase activating protein 29)
- PEA15 (proliferation and apoptosis adaptor protein 15)
- DAXX (death domain associated protein)
- PAIP1 (poly(A) binding protein interacting protein 1)
- RNASEH2A (ribonuclease H2 subunit A)
- ERC2 (ELKS/RAB6-interacting/CAST family member 2)
- PPP1R14B (protein phosphatase 1 regulatory inhibitor subunit 14B)
- GNAT1 (G protein subunit alpha transducin 1)
- EXO5 (exonuclease 5)
- COL1A1 (collagen type I alpha 1 chain)
- PPP1R12B (protein phosphatase 1 regulatory subunit 12B)
- CLDN14 (claudin 14)
- ATP2A3 (ATPase sarcoplasmic/endoplasmic reticulum Ca2+ transporting 3)
- SMARCC1 (SWI/SNF related BAF chromatin remodeling complex subunit C1)
- AKT3 (AKT serine/threonine kinase 3)
- AP3S2 (adaptor related protein complex 3 subunit sigma 2)
- ATP4A (ATPase H+/K+ transporting subunit alpha)
- PPID (peptidylprolyl isomerase D)
- MBOAT7 (membrane bound acylglycerophosphatidylinositol O-acyltransferase MBOAT7)
- DNAH9 (dynein axonemal heavy chain 9)
- DICER1 (dicer 1, ribonuclease III)
- PDHX (pyruvate dehydrogenase complex component X)

Gene set: CPC006 WSUDLCL2 6H-BRD-A36630025-0.35
